Gene set: BRD-K45399554_CAM-9-027 BRD-K45399554_A375_6.0_h_10.0_um
Species: Homo sapiens
Database: Harmonizome dataset LINCS L1000 CMAP Signatures of Differentially Expressed Genes for Small Molecules
Set type: small molecule perturbation
Association: gene-small molecule associations by differential expression of gene following small molecule perturbation
Measurement: gene expression by L1000 assay

Increased expression (17):
- 1060P11.3
- BIN1 (bridging integrator 1)
- CD36 (CD36 molecule (CD36 blood group))
- CRYAB (crystallin alpha B)
- CYP1B1 (cytochrome P450 family 1 subfamily B member 1)
- DDX3Y (DEAD-box helicase 3 Y-linked)
- FBN2 (fibrillin 2)
- HMOX1 (heme oxygenase 1)
- HSPA1A (heat shock protein family A (Hsp70) member 1A)
- KDM5D (lysine demethylase 5D)
- RPL37A (ribosomal protein L37a)
- RPL38 (ribosomal protein L38)
- RPS4Y1 (ribosomal protein S4 Y-linked 1)
- SLC2A3 (solute carrier family 2 member 3)
- SOX10 (SRY-box transcription factor 10)
- SRC (SRC proto-oncogene, non-receptor tyrosine kinase)
- TSPO (translocator protein)

Decreased expression (19):
- ADGRF5 (adhesion G protein-coupled receptor F5)
- APBB2 (amyloid beta precursor protein binding family B member 2)
- ASPN (asporin)
- C7 (complement C7)
- CCNA1 (cyclin A1)
- CD9 (CD9 molecule)
- DENND1B (DENN domain containing 1B)
- F2RL1 (F2R like trypsin receptor 1)
- PIK3CA (phosphatidylinositol-4,5-bisphosphate 3-kinase catalytic subunit alpha)
- S100A8 (S100 calcium binding protein A8)
- SMYD2 (SET and MYND domain containing 2)
- SORL1 (sortilin related receptor 1)
- SPRED2 (sprouty related EVH1 domain containing 2)
- SYT1 (synaptotagmin 1)
- TACSTD2 (tumor associated calcium signal transducer 2)
- TMEM131L (transmembrane 131 like)
- TRIB2 (tribbles pseudokinase 2)
- TSPAN7 (tetraspanin 7)
- XIST (X inactive specific transcript)
